PLK2 knockdown 96h A375
Homo sapiens, Enrichr library L1000 Kinase and GPCR Perturbations

Set type: genes differentially expressed after knockdown, knockout, mutation or overexpression of the named gene
Resource: https://clue.io/

Up-regulated or higher (300):
ABCA7, ACAD10, ACTR8, ADAM18, ADAMTSL2, ADCY1, AFDN, AGAP2, AKAP8L, AKIRIN2-AS1, ALDOAP2, ALG3, ALX3, ANGEL1, ANKMY1, ANKRD40CL, AP3S2, APC2, APPBP2, ARHGAP35, ARL4C, ASB1, AVPR1A, B4GALT7, B9D2,
BAZ2A, BMP3, BPY2, CACFD1, CACNA1I, CBFA2T2, CCDC30, CCDC40, CCKAR, CDK5RAP3, CDKL3, CELSR3, CEP104, CEP97, CFAP410, CFAP44, CFP, CHAT, CHKA, CHRM2, CHRNA10, CLCN7, CNGA1, CNTN6, COL4A3,
COLQ, COX4I1, CROCCP3, CRYGA, CTAGE11P, CYP2C19, CYP2U1, DAB1, DDR1-DT, DENND6B, DLGAP4, DLX4, DLX6, DMAC2, DMC1, DMRT1, DMWD, DNAH17, DNAJB12, DYNC1LI2, DYRK1B, ECE2, EDA, EEF1A1, EIF2AK1,
ESR1, FAM204A, FBXO41, FCN2, FOXC2, FOXO4, FTSJ3, GATA2, GDAP1, GFRA2, GJB4, GNAT1, GNL3L, GOLGA8G, GOLGB1, GOSR2, GPC1, GPR12, GPR37L1, GPS2, GRID2, GRIN2A, HACL2, HIF3A, HLA-DRB6,
HMCES, HOXD12, HS6ST1, HTR1D, HTR6, HTR7P1, ID2B, IDUA, IFNA7, IFT22, IGH, IGHV5-78, INPP1, INTS3, JHY, KCNA2, KCNJ5, KDM4A, KDM6B, KIAA0753, KIAA1661, KPNA6, KRTAP5-9, L3MBTL1, LARGE1,
LIG4, LINC01558, LINC03124, LMAN2L, LOC100093698, LOC100131532, LOC100506162, LOC57399, LPAL2, LRPAP1, LRRC41, LRRC8E, MAGI2, MAN2C1, MAPK4, MAPK8IP3, MAU2, MCF2L-AS1, MEAK7, MGAT3, MIR600HG, MLL4, MLX, MSI1, MTNR1A,
MTRF1L, MYBBP1A, MYCBP, NDOR1, NDST3, NDUFA10, NDUFS8, NENF, NFASC, NPAS3, NPFFR1, NPHP4, NTNG1, NUDT7, OR7A17, OR7E24, OTUD7B, PAOX, PAX8, PBOV1, PCDHGA11, PCDHGB5, PCGF2, PDE3A, PDK2,
PDZD7, PFKL, PHLPP2, PIWIL1, PKD2L2, PLAAT2, PLOD3, PNPLA2, POFUT2, POU6F2, PPIEL, PRKCA, PRKCG, PRKN, PSMD9, PTPN1, PTPN18, PUF60, PWAR5, RAE1, RASGRP2, RBKS, RBM4B, RGS6, RPL23A,
RPL32, RPL37, RPL41, RPL7A, RPLP1, RPS12, RPS13, RPS18, RPS19, RPS24, RPS27A, RPS4X, RPS6, RPS6KA6, SARDH, SATB1, SCAND2P, SCN8A, SDHA, SEMA6D, SETDB1, SFRP5, SGCD, SIK2, SLC12A9,
SLC26A1, SLC35D1, SLC35E2B, SLC38A12, SLCO1A2, SLCO5A1, SMIM7, SNAPC3, SNAPC5, SNTB2, SOX4, SPATA31C2, SPATA6L, SPIN2A, SRRT, SSH3, ST7L, ST8SIA3, STMN3, SURF1, SYF2, TACR1, TAF5L, TARDBP, TBX1,
TCP10L3, TECTA, TEKT2, TEX13A, TGFB3, THAP1, TLL2, TMEM259, TMEM50A, TNFRSF4, TPT1, TRAPPC14, TRIM17, TRIM62, TRMT61A, TRMT9B, TRPC3, TSC22D2, TSC22D3, TSNAXIP1, TTLL3, TTLL5, TUBB7P, TULP2, UBE2D1,
UBIAD1, UNC5C, URB1, USP2, VAX2, VN1R1, VPS39, WDR19, WDR70, WFDC8, WFS1, WIZ, WNT1, WSCD2, XCL1, ZBTB1, ZBTB3, ZBTB7C, ZFHX2, ZNF276, ZNF3, ZNF440, ZNF471, ZNF667, ZSWIM8

Down-regulated or lower (300):
A4GNT, AAMP, ABCG4, ACSM1, ADGRE3, ADH5, AGFG1, ALKBH4, ANGPT4, ANKS1B, APAF1, ARFIP2, ARHGDIG, ARR3, ASF1B, ATAD5, ATF7IP, ATG10, AVP, B3GNT4, BAZ2B, BCL2L10, BCL2L13, BIRC5, BMP8B,
BPNT1, BRD1, BUB1, C14ORF56, CABP5, CAMK2B, CAMK2G, CAMKK2, CBL, CCHCR1, CCL16, CCNA2, CCNI, CDC20, CDC42EP4, CDC6, CDK2, CDX4, CEND1, CENPM, CFL1, CHAF1A, CHAF1B, CHD5, CHEK2,
CHIA, CHRNA6, CHRNB3, CLEC16A, CNOT3, COL19A1, CPLANE2, CRADD, CRLF3, CTAGE1, CTLA4, CWF19L1, CXCR1, CYP3A43, DBT, DCAF15, DDIT4, DEPDC5, DGCR5, DHRS12, DOK3, DRICH1, ELP6, EPHA5, ERO1B,
ETV3, FANCA, FASTKD2, FBXW10B, FFAR3, FGF23, FIRRM, FKBP15, FKBPL, FOXE3, FRAS1, FSHR, GABRA3, GABRG3, GATB, GCGR, GEMIN2, GFOD3P, GH2, GJA9, GLE1, GLRA1, GLYR1, GMEB2, GPR22,
GPS1, GRIA4, GSG1, GSTCD, GTF2A2, GUCA1B, H4C7, HCN4, HCRTR1, HEATR1, HECW1, HFE, HMGXB4, HOXA3, HYDIN, ICOSLG, IFT25, IL1A, IL22, INKA2, INSRR, KCNC4, KCNK13, KIF22, KIF5A,
KIR2DL1, KIR2DL4, KIR2DS3, KIR3DX1, KLHL22, KRT35, KRT38, KSR1, LARP7, LDHAL6B, LGALS8, LGI2, LIPF, LMAN1L, LOC100130331, LOC440792, LOC441601, LOC730227, LOC81691, LOXL3, LRRC40, LY6G6E, MAGEC1, MAGEC2, MAGOH2P,
MC3R, MC5R, MCHR1, MCPH1, MED18, MELK, METAP2, METTL22, MOS, MTNR1B, NAA11, NCAPD2, NCAPH2, NCKIPSD, NDC1, NECTIN1, NF2, NKX2-5, NMUR1, NOL12, NPAT, NPPC, NPY2R, NUP188, NUP54,
OCLM, OMP, OR11A1, OR12D3, OR2B6, OR2J3, OR5I1, OR6A2, PADI3, PALB2, PCBP1, PCDHB1, PCNA, PCYT1B, PDX1, PIGO, PKD2L1, PKDREJ, PLA2G2E, PLCB3, PLK1, PMFBP1, POLDIP3, POLR3B, POLR3F,
PPM1A, PPP4R4, PRDM11, PREX2, PRICKLE3, PRIM2, PRKAA2, PRKACG, PRL, PRPH2, PRR34, PSG1, PSG11, PSMB1, PSMD5, PTGER3, PTGS2, PTPRJ, RALA, RBBP9, RBM12, RFPL1S, RFPL2, RGS12, RGSL1,
RHBG, RHO, RHPN1-AS1, RLBP1, RPL9, RPLP0, RTF2, SAGE1, SBF1, SCN7A, SF3A1, SGK2, SH3GL1, SLC25A30, SLC2A4RG, SLC67A1-AS, SLC6A7, SLC8A1, SMG6, SNRPD3, SNX16, SOS2, SPACA1, SPAG11A, SPAM1,
SPATA31F2P, SRCAP, SREBF2, SSX5, STAT6, STOML1, SUMO2, TAF4B, TAP2, TAS2R4, TAS2R7, TASP1, TBL1Y, TBX6, TIMELESS, TIMM9, TK1, TMEM143, TMEM186, TMPO, TRAFD1, TRAIP, TRD, TRGV5, TRIM48,
TRIP10, TRMU, TTPA, TTTY2, UBC, UBE3A, UCHL5, UMPS, VDR, VWA7, WDR25, WNT6, XCR1, XRCC1, XRCC3, XRCC6, ZCCHC4, ZDHHC17, ZNF343, ZNF493, ZNF507, ZNF518A, ZNF614, ZNF669, ZNF688
